# CRCGN017_MCF10A.WT.HP_24H:J11

Organism: Homo sapiens
Source: Harmonizome dataset Carcinogenome Chemical Perturbation Carcinogenicity Signatures
Set type: small molecule perturbation
Association: gene-small molecule perturbation associations by differential expression of gene following small molecule perturbation
Measurement: gene expression by L1000 assay

caprolactam 33.27 um perturbation at 24 h in MCF10A.WT.HP (Carcinogenome)

Increased expression (16):
AGL PRKCH CDCA4 GATA3 ACAA1 TIMM22 SLC25A14 BLTP2 INTS3 CASZ1 OLFML2B POLE ATP13A1 CNRIP1 ZMIZ1 EFNA1

Decreased expression (15):
- KRT14 (keratin 14)
- CD81 (CD81 molecule)
- GDF15 (growth differentiation factor 15)
- COPS7A (COP9 signalosome subunit 7A)
- HS2ST1 (heparan sulfate 2-O-sulfotransferase 1)
- DNAJA3 (DnaJ heat shock protein family (Hsp40) member A3)
- S100A4 (S100 calcium binding protein A4)
- BASP1 (brain abundant membrane attached signal protein 1)
- DUSP6 (dual specificity phosphatase 6)
- DIPK1A (divergent protein kinase domain 1A)
- TRAF5 (TNF receptor associated factor 5)
- LPXN (leupaxin)
- P3H3 (prolyl 3-hydroxylase 3)
- BCAS4 (breast carcinoma amplified sequence 4)
- ASAP2 (ArfGAP with SH3 domain, ankyrin repeat and PH domain 2)
